flutamide-3885
Homo sapiens, Harmonizome dataset CMAP Signatures of Differentially Expressed Genes for Small Molecules

Set type: small molecule perturbation
Association: gene-small molecule associations by differential expression of gene following small molecule perturbation
Measurement: gene expression by microarray

Increased expression (98):
AEBP1, ATP1A2, C3orf18, PAPPA2, EDN1, GREB1L, NR6A1, MMP11, TCN1, ZFP36L1, APAF1, TESMIN, FGD2, DAB2, WSCD1, HTR2A, FABP3, CBL, PCDHB6, IL1B, MMP25, PIP5K1A, CAPN2, SIRT5, TNKS2,
HROB, VCAN, CTNNA1, TRIL, IGKV1D-13, BACH1, IFIT1, GLYR1, LY86, CELF2, IGHA1, PDE4C, INSL4, TPP1, ADGRB1, BAX, CARTPT, DOCK9, CYP26B1, MOB1A, GPR63, RAB3B, SUN1, SLC11A1, GRK5,
CTSS, MAPK8IP3, FBLN1, PKP2, SLC66A1, PAX8, CPQ, TBC1D22A, TRANK1, TRA2A, HFE, CD22, GPR137, AP1S1, MAGEA3, CCRL2, KLF13, LAT2, HNRNPUL2, TEF, SKIL, DUSP4, BLTP3B, PCLO, MMP16,
ELAVL3, HMGN5, HIRA, IFITM1, TAPBPL, PRKD3, ZDHHC17, PPP3R1, FUT7, HAMP, GAB1, TACC1, PCDHGA3, KLRB1, CEP250, LDLRAD4, STAT4, IFI6, HMGB3P1, DDX3X, MEGF6, SNHG14, HEMK1

Decreased expression (97):
- SLC22A14 (solute carrier family 22 member 14)
- ZIC3 (Zic family zinc finger 3)
- WFDC2 (WAP four-disulfide core domain 2)
- ZCWPW1 (zinc finger CW-type and PWWP domain containing 1)
- CD82 (CD82 molecule)
- RFXAP (regulatory factor X associated protein)
- C8ORF60
- BIRC7 (baculoviral IAP repeat containing 7)
- HDAC11 (histone deacetylase 11)
- NFKBIL1 (NFKB inhibitor like 1)
- PRSS53 (serine protease 53)
- CNGB3 (cyclic nucleotide gated channel subunit beta 3)
- PRSS22 (serine protease 22)
- TTLL1 (TTL family tubulin polyglutamylase complex subunit L1)
- ARHGEF17 (Rho guanine nucleotide exchange factor 17)
- SLC68A1 (solute carrier family 68 member 1)
- CACNA1H (calcium voltage-gated channel subunit alpha1 H)
- DRD1 (dopamine receptor D1)
- TMEM254 (transmembrane protein 254)
- KCNK12 (potassium two pore domain channel subfamily K member 12)
- NDRG4 (NDRG family member 4)
- TESC (tescalcin)
- GIT1 (GIT ArfGAP 1)
- TGFB1I1 (transforming growth factor beta 1 induced transcript 1)
- RHOBTB2 (Rho related BTB domain containing 2)
- MUM1
- SPON2 (spondin 2)
- HOXC4 (homeobox C4)
- FAM131A (family with sequence similarity 131 member A)
- KCNN4 (potassium calcium-activated channel subfamily N member 4)
- SIGLEC15 (sialic acid binding Ig like lectin 15)
- HOXC10 (homeobox C10)
- H2AC13 (H2A clustered histone 13)
- AFAP1 (actin filament associated protein 1)
- TBC1D2 (TBC1 domain family member 2)
- MTMR6 (myotubularin related protein 6)
- ZNF204P (zinc finger protein 204, pseudogene)
- SMYD5 (SMYD family member 5)
- CEMIP (cell migration inducing hyaluronidase 1)
- TCP10L3 (t-complex 10 like 3 (pseudogene))
- ROM1 (retinal outer segment membrane protein 1)
- TH (tyrosine hydroxylase)
- PMEL (premelanosome protein)
- AGPAT3 (1-acylglycerol-3-phosphate O-acyltransferase 3)
- APBB3 (amyloid beta precursor protein binding family B member 3)
- CORT (cortistatin)
- GEM (GTP binding protein overexpressed in skeletal muscle)
- NPIPB15 (nuclear pore complex interacting protein family member B15)
- MAST3 (microtubule associated serine/threonine kinase 3)
- MALL (mal, T cell differentiation protein like)
- WNT16 (Wnt family member 16)
- TRABD (TraB domain containing)
- ZNF134 (zinc finger protein 134)
- CYP2B7P (cytochrome P450 family 2 subfamily B member 7, pseudogene)
- TTBK2 (tau tubulin kinase 2)
- RAC3 (Rac family small GTPase 3)
- HDAC5 (histone deacetylase 5)
- CYP17A1 (cytochrome P450 family 17 subfamily A member 1)
- MED15 (mediator complex subunit 15)
- SLC2A11 (solute carrier family 2 member 11)
- SERPINF1 (serpin family F member 1)
- IQSEC2 (IQ motif and Sec7 domain ArfGEF 2)
- DNAJC28 (DnaJ heat shock protein family (Hsp40) member C28)
- SLC7A9 (solute carrier family 7 member 9)
- CCNK (cyclin K)
- RAB3IL1 (RAB3A interacting protein like 1)
- ZNF219 (zinc finger protein 219)
- CEP97 (centrosomal protein 97)
- PRAMEF11 (PRAME family member 11)
- WDR33 (WD repeat domain 33)
- ZNF423 (zinc finger protein 423)
- BTBD8 (BTB domain containing 8)
- ZNF446 (zinc finger protein 446)
- MMP17 (matrix metallopeptidase 17)
- GALNT12 (polypeptide N-acetylgalactosaminyltransferase 12)
- POLH (DNA polymerase eta)
- GASK1B (golgi associated kinase 1B)
- TSC22D4 (TSC22 domain family member 4)
- IL12RB1 (interleukin 12 receptor subunit beta 1)
- ACBD4 (acyl-CoA binding domain containing 4)
- GABRB2 (gamma-aminobutyric acid type A receptor subunit beta2)
- GLB1L (galactosidase beta 1 like)
- REL (REL proto-oncogene, NF-kB subunit)
- KLK8 (kallikrein related peptidase 8)
- EPHX2 (epoxide hydrolase 2)
- RAB3A (RAB3A, member RAS oncogene family)
- MFAP2 (microfibril associated protein 2)
- HTR1E (5-hydroxytryptamine receptor 1E)
- RPL13P5 (ribosomal protein L13 pseudogene 5)
- NPTX1 (neuronal pentraxin 1)
- SERPINA5 (serpin family A member 5)
- BGLAP (bone gamma-carboxyglutamate protein)
- CCDC69 (coiled-coil domain containing 69)
- MAOB (monoamine oxidase B)
- PTDSS2 (phosphatidylserine synthase 2)
- QPCT (glutaminyl-peptide cyclotransferase)
- MAGI1 (membrane associated guanylate kinase, WW and PDZ domain containing 1)
